BF-02-QT56_1uM
Homo sapiens, Harmonizome dataset NIBR DRUG-seq U2OS MoA Box Gene Expression Profiles

Dose=1uM, Doxifluridine, Pyrimidine Antagonists;Thymidylate Synthase Inhibitors;Apoptosis Inducers targeting TYMS (Novartis, 18343)

Link: https://pubchem.ncbi.nlm.nih.gov/compound/18343
Set type: drug perturbation
Association: gene-drug perturbation associations by differential expression of gene following drug perturbation
Measurement: gene expression by RNA-seq

Increased expression (3):
- VIM (vimentin)
- UBC (ubiquitin C)
- PPDPF (pancreatic progenitor cell differentiation and proliferation factor)

Decreased expression (1):
- ZNF561 (zinc finger protein 561)
